Set: HDAC2
Organism: Homo sapiens
Source: Harmonizome dataset CM4AI KOLF21J CRISPRi Gene Perturbation Atlas
Set type: gene perturbation
Association: gene-gene perturbation associations by differential expression of gene A following perturbation of gene B
Measurement: gene expression by RNA-seq
histone deacetylase 2. This gene product belongs to the histone deacetylase family. Histone deacetylases act via the formation of large multiprotein complexes, and are responsible for the deacetylation of lysine residues at the N-terminal regions of core histones (H2A, H2B, H3 and H4). This protein forms transcriptional repressor complexes by associating with many different proteins, including YY1, a mammalian zinc-finger transcription factor. Thus, it plays an important role in transcriptional regulation, cell cycle progression and developmental events. Alternative splicing results in multiple transcript variants. [provided by RefSeq, Apr 2010] (NCBI Entrez Gene Database, 3066)

Increased expression (271):
SH2D7, SERF1B, SMPX, TRPV6, GSG1, CRIP2, CHL1, DPPA3, SHD, HEPHL1, CRYGN, REN, CA1, CCDC63, VSTM2B, SRPK3, MTTP, PAX6, ADAM33, C6orf52, XCL1, GPR26, ADAD2, ATOH8, ATOH1,
GPR78, RBP2, ACADL, ARC, SGK2, GIPC3, C5orf46, SPATS1, MMP19, PGM5, DDC, DNAH2, DIO1, SPEM1, TSHZ1, ASGR2, CAPN9, CHRNB4, GAD1, ANG, NR4A3, SSH1, PPP1R37, PDZD9, OVOL3,
PTH, PABPC1L2A, OR2A7, CPED1, ERAS, BEST2, MS4A6E, KIAA1614, ZNF853, GJA4, GLIPR1L2, PCDHB14, TGFBR3L, VASH1, SCN10A, IAPP, PDE1B, PYDC1, LCAT, ZBTB16, SPDYE16, PCDHB10, CNTN5, LY86, IMPG2,
AKR1C2, MAGEA2, CMKLR1, MUC6, GAL, TNNI2, HGF, PNMA5, TNFSF14, SPATC1, TMEM176B, ALK, NAPSA, FGF20, EQTN, SLC5A8, ADAMTS4, MS4A4E, SCG2, PRDM7, RPS27L, ZBTB48, DYDC1, CPA2, NOTCH2NLB,
NPBWR1, CLEC4G, TRIM50, PCDHGA7, CAMP, BCO1, IL11, LIME1, ARG1, SULT2A1, EXTL1, SPIRE1, EFCAB8, GPR12, ADGRA1, KCNS1, AQP4, CXCR5, CCDC74B, LAIR1, SAMD7, C17orf114, MAGEL2, TMEM253, NAT2,
TMEM278, C11orf42, FAM240C, ZPBP, NPM2, PSMB9, GCNT3, SLA, ZNF658, PRR35, SPEF1, IGSF6, TAPBPL, GDPD3, NTN3, PENK, IRF2-DT, EXOC1L, EFCAB12, EPCIP, EDN1, POU3F3, CARD11, TMEM272, CLEC7A,
DES, HHIPL2, GABRQ, ROM1, POTEJ, ZNF471, MYOCOS, CSPG4, AGR3, DNAJC22, AJM1, FADS6, RAI1, GBA1, GBA3, NFIC, RGPD5, MINDY4B, TEX35, H3C1, ACOX2, SHOX, DISP2, TRPM2, EBF4,
GRAP2, TMEM102, PCDH15, IFITM2, NEMP2, TEF, EGFL6, DNAJC5, CDC42SE1, SETD1B, COL6A1, DDX20, CABLES2, SLC50A1, C7orf78, ATP6V1C1, PAMR1, USE1, MCF2L2, H1-5, BST2, COL18A1, FPGS, BDH2, DPF2,
GJA1, CFD, MEIS3, ZNF813, RGS19, GPSM3, ADCY7, ZNF101, GOSR2, ENDOG, TECR, NEK10, SEMA5A, INTS6L, RPL36A, TUBGCP2, PCDH11X, CKB, ASPSCR1, RAB37, CILP2, RGS2, KCNH6, PCDH9, IFIT1,
KLHDC8B, MIA3, DGKQ, CDC50B, GOLGA3, GPR3, SLC1A6, CCDC9, NLGN3, METRNL, ALG11, TMEM11, COL1A1, COX6C, CLDN6, DPAGT1, FANCE, CHST8, MLF2, PICALM, COX7C, UTP20, FGFR2, ZNF431, TRIO,
GSDMD, PRAF2, DRC10, NRBP2, C22orf23, PROX1, LRRC8E, CD36, ZNF774, UBP1, TBPL1, SNTG2, REPS1, MAPKAPK2, CBFA2T2, SVIL, AIG1, RNF185, SAXO1, USH1C, BTN2A1

Decreased expression (138):
SEC14L6, LARGE1, LRRC4C, HSD17B14, PVALB, RGPD6, VIPR2, RCBTB2, TMEM276, SHISA6, SLIT2, HTR1D, ZNF513, RIPOR2, POLR1A, CRISPLD1, RBMS3, PTN, PRELID3A, ARHGAP28, ATP5F1B, DUT, CHD1L, ARL9, ZNF250,
STXBP6, PARM1, ASPG, TMEM35A, CACNB1, RPL21, LSM8, H2BC15, TPST1, ZNF614, LPAR4, ID3, TRIM2, NIBAN1, HSD17B6, MTHFD1L, MICALL1, BCO2, IQUB, XKR9, GPR87, KIF13B, SHROOM1, SIRT2, NHLH2,
MUC1, ITPRID1, TEDC1, FIZ1, SIM1, LYSMD1, PRRG3, HRH3, PROKR1, CNTN3, ARHGEF3, EGFL8, NOPCHAP1, CCDC85A, SLC3A1, PSD4, BTBD17, TWIST2, EBI3, PLEKHF1, PSAT1, ENTPD2, SGMS2, SMARCE1, NLRC5,
SIAE, SPEF2, ABCC2, MAP6, DAPL1, LRRC10B, MOGAT1, NUDT17, TAC1, RABGGTA, TTBK1, CCDC178, TMEM74B, TMEM108, TMEM177, ADRM1, SOCS1, HDAC2, DOK4, ARHGAP31, ENTPD6, CHST9, CCT7, FANCD2, SMC3,
ADGRB3, PERP, ZNF22, RHOBTB1, EXOC5, ANKLE2, CDC42BPA, SLAIN2, CCNC, STARD3, LONP2, INTS15, NT5DC1, PRR13, DUSP4, GPRIN1, ZNF524, NUP188, PLEKHA7, THSD7A, TUBB, PALS2, IMMT, FUT1, IQCE,
EIF1, BOLA1, GCNA, TOP1MT, GNB3, SUPT3H, AASDHPPT, FAM162B, TEP1, ICE2, PRKG2, PAM, TP53INP1
